Organism: Homo sapiens
Source: Harmonizome dataset LINCS L1000 CMAP Chemical Perturbation Consensus Signatures
Set type: small molecule perturbation
Association: gene-small molecule associations by differential expression of gene following small molecule perturbation
Measurement: gene expression by L1000 assay

Increased expression (210):
TIMM17B, FKBP4, CBFA2T2, ASCC1, CIRBP, KIF5C, ATP6V1F, ICA1, NADK, COASY, ARNT, C1QL1, ETFB, CFD, EIF2B5, TCIRG1, TIMP2, FGD1, STUM, GRIK2, B4GAT1, AUP1, ARF5, DLL3, IGSF3,
CCDC92, POLDIP2, AIP, TNFRSF1B, PHF8, F5, CCK, CFH, GBP2, C4BPB, GSTM3, ADCY2, SEMA4F, GLB1, CCT6A, CLUL1, COX7A1, MYOM1, VAPB, GPKOW, ELN, ATOSB, TUBA3D, SLC17A7, IL1R1,
ATAT1, TM4SF5, KAT8, BAZ1A, CLTA, PPP1CA, FGGY, G6PD, NIT1, OR7A17, PQBP1, RECQL5, GORASP1, PEX19, TBC1D13, STAMBP, RPL10L, PODXL2, RNF141, ARHGEF10L, MMP19, ADAMTS2, NCBP2, IFT122, TMEM134,
SKI, LRCH4, TSR2, TMEM127, DMRT1, DNAJB12, SLC12A5, PHKG2, SLCO5A1, PSCA, GTPBP2, COMP, VPS72, TMEM8B, DECR1, NDUFB11, F3, VPS39, AP1G2, PHTF2, APMAP, COG4, POR, KIF22, ACP2,
VAX2, LSAMP, CLSTN1, COLGALT1, MYBL2, PSMD13, CCT6B, TPD52L2, ANGPTL8, NUP93, ACTR1B, SLC35C1, KLHL25, PRAME, EDC4, PLXNB1, RAB11FIP1, RAB27B, ELSPBP1, ANPEP, HGD, EFNA3, GPR137B, MR1, PLA2G2A,
TBC1D5, ARHGAP45, PYGO1, LRP1, DPT, CYB5R3, CCNI, PDXK, ZNF821, NINJ1, PLCB2, YIPF2, WDR62, RBM23, YIPF3, SNX2, RPS6KB2, PCDHGA9, ZDHHC4, NAXD, N4BP2L2, EGR2, MID1IP1, CRTAP, JMJD7,
USP11, ANXA10, CES1, LMBR1L, CACFD1, CEP131, CD83, IQCE, EXOSC7, KLHL36, AZGP1, GNPDA1, ASB1, NFU1, DCTN1, WIF1, TCF25, PANK2, BUD23, DLX5, EDDM3A, CDK5R1, MB, GMIP, WASF2,
PRKAG1, AP1B1, PLPPR1, POLR2H, SIDT2, CKMT2, NUDC, ASH2L, SDHC, KLHDC4, TBL2, DGKA, MAD2L1BP, IKBKG, NSG2, SLC11A1, LIG1, FOXA1, GNAI2, OS9, LYRM9, APOD, ITGA5, SGK2, BRD9,
HGSNAT, GOLM1, SGSM2, COQ3, ADCY1, GFUS, CHMP6, FIP1L1, MUC5AC, GAPDHS

Decreased expression (225):
SLC17A1, KCNJ14, ACE2, ACKR2, RAPGEF5, FZD4, TEK, MYH15, LCP2, INTS13, CHRNA1, PPP1R14D, GNL3L, LARS1, ABHD17B, ITGA4, AGPAT5, EXOSC1, CSF2RB, UGT2A3, HSD3B2, BBOX1, ABCB1, CDKN2A, CDH6,
MFHAS1, CYP19A1, OLFML2A, MYF5, FXN, TSPAN12, TNFRSF17, SLC17A3, TEX15, JCAD, ADAMTSL3, BPTF, SLC27A6, CDKL1, IL2RB, DPP4, ACSS3, SCN7A, CCKBR, PPM1A, HHLA2, SCARF1, KLHL4, MED13, MYCT1,
SNTB1, CCNA1, TNNT2, UBE2J1, PPP2CA, TBC1D9B, PSIP1, ATXN7, FLT1, YAP1, MYOG, QPCTL, RSAD2, FBXW10B, BRD7P3, LPAR3, ADAM10, HSPA12A, RYR3, ACLY, CHP2, CD160, RIC8B, ATG10, ST6GALNAC5,
SLC22A2, GIPC2, MACF1, EML1, PPP2R5E, PTGDR2, PRUNE2, CDC14A, AKAP5, ZBTB7A, ENOX1, CMAHP, ELP1, AJAP1, GPR65, FGL2, SPRY4, WWOX, B3GNT2, SETD3, CELF2, PLCE1, ABCB9, MTHFD1, TAS2R9,
HCRTR1, ALAD, ADGRL2, SYN3, CUBN, PTK2, EFNB2, ERCC4, ABLIM1, OGG1, MYH8, SATB2, PLS3, FUT8, SLC7A9, EDNRB, DNAAF2, HSPA9, KCNK12, TOR1A, OTOR, PPP2R2B, ARHGAP15, OR2B2, KRT1,
ZNF250, BCAT1, BNC2, ABCG2, MS4A2, TRIM10, NDUFAF7, OAS3, APC, HLA-DQA1, TRIO, ZBED4, ABHD6, GLE1, NDRG4, IFI27, CYP11B1, PDLIM4, RUNDC3B, USP6NL, GATA6, CHST7, LRRN2, MZB1, GTF2F2,
KANK1, IL2RG, SCO2, UBE2D2, SMIM7, RHOH, ART4, MRPL34, GNA11, MTAP, CHODL, AMACR, PTGS1, TRAF3IP3, STAC, TLK2, TXN, PALMD, CTNND1, SLC22A13, OAS1, CYBB, CANX, MOGAT2, DNAH2,
SLC47A1, RCBTB2, TTC13, KLF13, TEX11, CDH15, DENND2A, IFI44L, ISG15, RASGRP1, SUV39H2, IFIT3, CDC42BPA, PRDX2, ZBTB38, TBC1D31, BMP2K, CLDN6, PRKCQ, GRSF1, AIFM1, CXCL10, SLC22A11, MAPK10, KIR3DL3,
AP3D1, LMO2, BTG2-DT, MCAM, STAT1, JCHAIN, ESR1, FSTL1, PRIM2, C8orf44, GNLY, PFDN1, NPR3, GBA3, SLC9A7, DCHS1, DDOST, ZBTB1, FAIM, GADD45B, TCP10L, ARMC8, URB2, IGF2BP1, GPR157

Gene list: BRD-K13938991
